# CALM3

Organism: Homo sapiens
Source: Harmonizome dataset CM4AI KOLF21J CRISPRi Gene Perturbation Atlas
Set type: gene perturbation
Association: gene-gene perturbation associations by differential expression of gene A following perturbation of gene B
Measurement: gene expression by RNA-seq

calmodulin 3 (phosphorylase kinase, delta).  (NCBI Entrez Gene Database, 808)

Increased expression (254):
NYAP2, PHB2, BMP8B, PLCH2, DMRTC1B, LRG1, GRIA2, GABRA4, MAN1B1, LITAF, C19orf67, SPINT3, CABS1, SH2D6, PNMA5, SUPT6H, RXFP2, DNASE1L3, PCDHB6, PRODH2, LSM2, SMARCD1, G3BP2, HORMAD2, DPEP1,
NCF1, HCRTR2, SLC39A7, C11orf87, FAM216A, ATOH8, TAS2R10, MPL, PRDM13, MYO16, TSHZ1, RNF130, RSPH3, CYP27B1, ITIH5, HLA-DRB5, SLC43A2, TOMM20L, OTUD6A, ARSG, BSX, GUCY2F, KCNE2, CELA1, TTLL8,
ACVRL1, HMGN1, TMEM82, LGI1, SLC22A7, TMEM276-ZFTRAF1, ALPG, DDC, LTB4R2, CLDN16, TRPC7, RD3, FMO1, RPL21, RPS6, SLC25A4, OR1C1, ZSWIM9, DUSP29, CHCT1, CIMAP2, DRC5, LOC114841035, ERLN, C3orf85,
SPEGNB, CPNE8-AS1, CIMAP1C, CIMIP3, H2BK1, NFILZ, CYP4F3, MAGIX, MRPS31, POLR2J2, NXPE2, ATP13A5, PVRIG, GRXCR1, ARHGDIB, GUCA1C, FOXL1, HLX, FOLR1, CST11, DAO, GOLGA6L4, TMEM235, NDP, RPF1,
PLEK2, CACNG2, CNOT7, C1QTNF9, TBX3, AWAT1, IL5, IL4, AIFM1, ZACN, CCDC152, VWA7, COMP, PPP1R14D, RGCC, MRPL12, AADAC, KLK3, UTS2B, ABCB1, NUDC, ART1, FIBIN, CDH19, GNA15,
KRTAP5-10, C2CD4A, EFCAB9, KLHL6, CLRN1, WFDC8, CALHM3, TREH, BCL2L2, VAV1, GPR61, ADCY4, CCNA1, NPY2R, EVI2A, GCNT3, OR52N5, OR52N4, CAMKK1, GSDMD, GSDMA, KCNA5, KCNA1, ERVV-1, FOXC1,
SLC6A20, HIGD2B, PGR, PSG8, LYPD5, LRRC25, DEFB135, TRMT112, ERVV-2, CFI, STAP1, OR13A1, MAEL, EPO, RBP4, IL17B, KRTAP13-4, AMER3, TRPM5, APOL1, MAGEC3, TMEM87B, AREG, WFDC10A, ZC2HC1B,
CD33, PPEF2, ANXA2R, GALNT15, RPA4, CYP4A22, NENF, PAGE2B, ESAM, PLA2G4D, NKPD1, CYBB, TMPRSS12, PCF11, HNRNPH3, CDCP2, OR1B1, IL23R, PATE1, RPL36AL, CEBPZOS, SNRPN, ZNF813, SH3GLB1, CCDC77,
VPS4B, FBXL3, TXNDC5, ARL15, ERBB4, C1QTNF2, CD96, DPF3, DHPS, MICAL1, TRAP1, ICOSLG, VAMP4, TMEM125, TMEM9, TRIM6, PIGQ, DPH7, IGSF9B, FXR1, RPL34, NAPA, DYNLL2, ST6GALNAC6, FAAP24,
MTCL3, ARHGAP1, NUP133, MAP2, TPT1, PAQR3, CHCHD6, REEP3, ZFYVE27, NAT1, ANGPTL2, RAD23B, PACSIN3, TPRA1, FBXL15, RNF215, ZNF419, PLSCR3, FTH1, ABI3, PARD6G, TTF1, FRMPD2, ARF5, IDH2,
TTI1, CTSZ, ANAPC10, ISCA2

Decreased expression (118):
KDM5C, EPN2, SULT1C4, RFT1, HIBCH, PAPLN, AGO3, ZMAT4, EBF1, ATP6V0A1, ANGPT2, CDH6, KCNH1, RAB19, STX2, ASCC3, NKD1, ACRBP, BTBD17, CD38, WNK4, DNAH5, CBR3, KMT2C, PSAP,
IL12RB2, ABCB5, H4C11, POGLUT3, CALM3, EPHA4, TRIM8, TRAPPC9, GLI2, CADM2, ZCCHC14, TRPC4AP, ARID4B, THNSL2, CDK2, MTMR2, CYP2F1, CEND1, EXT1, MRPL23, MYOZ1, FBXO41, ANKRD13D, RBFOX3, PPP3CC,
OTOF, CAPS, SLC26A4, GPAA1, AKT3, H4C12, MCM6, CFAP299, SLC16A7, PTGER2, TUBB1, TNFRSF11B, NRBF2, GALR2, SLC51B, TMEM45B, RERGL, CDC20B, MS4A12, KCNH8, QRFP, SPHKAP, VMO1, OPTC, GAD1,
CAB39L, CD27, PPP1R36, ZNF892, FUT3, CCDC74B, CYP3A43, APOA1, SC5D, PTPRG, CAPZB, DZANK1, TIMM50, PTPRA, RAB3C, AGFG2, MEI4, CLIP2, CBR4, GRIA4, GOLGA1, CATSPER2, AMOT, NLK, PRR12,
XKR8, ARHGAP17, LAT, CLIC2, SRP68, TOR1A, GGT1, PTK2, PAK5, ADRA2B, FZD9, ILDR2, OR3A2, CNDP1, NANOGP8, DCAF5, LIN9, PSMD13
